# LJP009 A549 24H-KIN001-220-10

Organism: Homo sapiens
Source: Enrichr library LINCS L1000 Chem Pert
Set type: genes differentially expressed after treatment with a drug or compound
Resource: https://clue.io/

Up-regulated or higher (21):
ALDOC, ANXA4, ASNS, BTG1, CITED2, CYFIP2, DUSP4, FDFT1, GADD45A, GLS, IFI6, IFITM1, MT1X, MXI1, PTGS2, RRAGD, SCD, SCGB2A2, SLC30A1, TSC22D3, VAT1

Down-regulated or lower (11):
IDH2, COL5A1, CDK1, HOPX, HP, FGFR3, ARHGDIB, GUCY1A1, AURKB, H2AX, MYBL2
